Organism: Mus musculus
Source: Enrichr library SysMyo Muscle Gene Sets
Set type: genes differentially expressed in disease samples or models against controls
Resource: http://sys-myo.rhcloud.com/

Up-regulated or higher (102):
- Abcc4 (ATP-binding cassette, sub-family C member 4)
- Ackr3 (atypical chemokine receptor 3)
- Adamts2 (ADAM metallopeptidase with thrombospondin type 1 motif 2)
- Alpl (alkaline phosphatase, liver/bone/kidney)
- Angptl2 (angiopoietin-like 2)
- Aqp1 (aquaporin 1)
- Arl4d (ADP-ribosylation factor-like 4D)
- Bcat1 (branched chain aminotransferase 1, cytosolic)
- Ccn2 (cellular communication network factor 2)
- Cda (cytidine deaminase)
- Clu (clusterin)
- Col1a2 (collagen, type I, alpha 2)
- Col5a1 (collagen, type V, alpha 1)
- Csf1 (colony stimulating factor 1 (macrophage))
- Ctsh (cathepsin H)
- Dcn (decorin)
- Ddit4 (DNA-damage-inducible transcript 4)
- Ddr2 (discoidin domain receptor family, member 2)
- Defb42 (defensin beta 42)
- Diras2 (DIRAS family, GTP-binding RAS-like 2)
- Dlc1 (deleted in liver cancer 1)
- Dynap (dynactin associated protein)
- Ecm1 (extracellular matrix protein 1)
- Emb (embigin)
- Enc1 (ectodermal-neural cortex 1)
- Ephx1 (epoxide hydrolase 1, microsomal)
- F7 (coagulation factor VII)
- Fgf7 (fibroblast growth factor 7)
- Fmod (fibromodulin)
- Fstl1 (follistatin-like 1)
- Fxyd5 (FXYD domain-containing ion transport regulator 5)
- Gas6 (growth arrest specific 6)
- Gdf15 (growth differentiation factor 15)
- Gja1 (gap junction protein, alpha 1)
- Glt8d2 (glycosyltransferase 8 domain containing 2)
- Gna14 (guanine nucleotide binding protein, alpha 14)
- Hey1 (hairy/enhancer-of-split related with YRPW motif 1)
- Hpse (heparanase)
- Hspb6 (heat shock protein family B (small) member 6)
- Il1rn (interleukin 1 receptor antagonist)
- Inhba (inhibin beta-A)
- Kctd15 (potassium channel tetramerisation domain containing 15)
- Krt14 (keratin 14)
- Lama4 (laminin, alpha 4)
- Lgr4 (leucine-rich repeat-containing G protein-coupled receptor 4)
- Lgr6 (leucine-rich repeat-containing G protein-coupled receptor 6)
- Ltbp1 (latent transforming growth factor beta binding protein 1)
- Lum (lumican)
- Lurap1l (leucine rich adaptor protein 1-like)
- Lxn (latexin)
- Mcub (mitochondrial calcium uniporter dominant negative beta subunit)
- N4bp2l1 (NEDD4 binding protein 2-like 1)
- Niban1 (niban apoptosis regulator 1)
- Myc (Myc proto-oncogene, bHLH transcription factor)
- Npr3 (natriuretic peptide receptor 3)
- Nupr1 (nuclear protein transcription regulator 1)
- Omd (osteomodulin)
- Optn (optineurin)
- Id3 (inhibitor of DNA binding 3)
- P3h2 (prolyl 3-hydroxylase 2)
- Panx3 (pannexin 3)
- Pcolce2 (procollagen C-endopeptidase enhancer 2)
- Pde8a (phosphodiesterase 8A)
- Peli2 (pellino 2)
- Plpp3 (phospholipid phosphatase 3)
- Ppp1r3b (protein phosphatase 1, regulatory subunit 3B)
- Prelp (proline arginine-rich end leucine-rich repeat)
- Prg4 (proteoglycan 4 (megakaryocyte stimulating factor, articular superficial zone protein))
- Ptgs1 (prostaglandin-endoperoxide synthase 1)
- Ptgs2 (prostaglandin-endoperoxide synthase 2)
- Ptpn22 (protein tyrosine phosphatase, non-receptor type 22 (lymphoid))
- Ptprm (protein tyrosine phosphatase receptor type M)
- Pxdc1 (PX domain containing 1)
- Rap1b (RAS related protein 1b)
- Rarres2 (retinoic acid receptor responder (tazarotene induced) 2)
- Rasl11a (RAS-like, family 11, member A)
- Rassf5 (Ras association (RalGDS/AF-6) domain family member 5)
- Scara3 (scavenger receptor class A, member 3)
- Sdc3 (syndecan 3)
- Serpinb2 (serine (or cysteine) peptidase inhibitor, clade B, member 2)
- Serpine2 (serine (or cysteine) peptidase inhibitor, clade E, member 2)
- Serpinf1 (serine (or cysteine) peptidase inhibitor, clade F, member 1)
- Sfrp2 (secreted frizzled-related protein 2)
- Slc19a1 (solute carrier family 19 (folate transporter), member 1)
- Slc26a7 (solute carrier family 26, member 7)
- Slc2a13 (solute carrier family 2 (facilitated glucose transporter), member 13)
- Slpi (secretory leukocyte peptidase inhibitor)
- Smad6 (SMAD family member 6)
- Smyd2 (SET and MYND domain containing 2)
- Snai2 (snail family zinc finger 2)
- Snx18 (sorting nexin 18)
- Sp7 (Sp7 transcription factor 7)
- Tgfbi (transforming growth factor, beta induced)
- Timp3 (tissue inhibitor of metalloproteinase 3)
- Tlr2 (toll-like receptor 2)
- Tmeff1 (transmembrane protein with EGF-like and two follistatin-like domains 1)
- Tmem45a (transmembrane protein 45a)
- Trabd2b (TraB domain containing 2B)
- Unc5b (unc-5 netrin receptor B)
- Vegfa (vascular endothelial growth factor A)
- Wif1 (Wnt inhibitory factor 1)
- Zfp365 (zinc finger protein 365)

Gene list: MGS1063 Murine C2C12 myotube OverExp miR378 6d diff BMP2 induction osteogenic diff v WT GSE51883
Study: GSE51883
